Vismo Mct 6D 14D GSE116961 1
Mus musculus, Enrichr library RNAseq Automatic GEO Signatures Mouse

Study: GSE116961
Set type: genes differentially expressed between conditions of a GEO RNA-seq study

Up-regulated or higher (250):
2810459M11Rik, Grp, 6430571L13Rik, Abat, Abcc9, Acss3, Adamts1, Aff3, Ak5, Angptl4, Ankk1, Ankrd66, Anks1b, Aox2, Ap3m2, Armh4, B3galnt1, Basp1, Bcar3, Bend7, Bex1, Blmh, Bmerb1, Bnc2, Bzw2,
Calhm5, Ccdc34, Ccnjl, Cdk4, Cdkn2b, Chn2, Chst2, Cibar1, Ckb, Cldn10, Clmp, Clstn2, Cltb, Cmtm7, Cnr1, Coch, Col25a1, Col27a1, Col4a1, Col6a3, Coq8b, Cps1, Cpsf4l, Cpxm1, Creb5,
Crispld1, Cux1, Cyp27b1, Cyth3, Cyyr1, D430019H16Rik, Ddit4l, Dipk1c, Dipk2a, Dlx2, Dlx3, Dmd, Dok5, Drd4, Dscaml1, Dusp10, Dusp4, Ecel1, Edar, Edn1, Eid2, Elapor1, Elfn1, Elmo1, Ezh2,
F3, Fads2, Fam110b, Fam169b, Fam184b, Fblim1, Fbln2, Fgf5, Flrt1, Fndc1, Foxe1, Foxl1, Frmd4a, Fxyd4, Gadd45a, Galm, Gcgr, Gcnt1, Gdpd1, Gfra2, Gfra3, Gja1, Gm10182, Gm10476, Gm5084,
Gmpr, Gnb5, Gne, Gpm6b, Grik4, Grm7, Gsdma, Gtf2ird1, H2bc27, Haao, Hck, Heyl, Hhip, Hhipl1, Hmga2, Hmgb3, Hnrnpll, Hook1, Hsd11b2, Igfbp6, Igfbp7, Inpp5j, Itih3, Itpk1, Kcng2,
Kcnj8, Kif12, Krt12, Krt42, Lamc1, Lap3, Lasp1, Lepr, Lhfpl1, Lin7a, Lingo1, Tbx1, Lmo2, Lonrf2, Lrrc18, Lrrc8c, Lypd1, Lypd6, Map3k15, Mfap2, Mmp14, Mpi, Mrps6, Mtap, Myh13,
Myo18b, Myrip, N4bp3, Naa35, Nectin3, Neto2, Nid1, Nipsnap1, Nlgn3, Nlrp10, Nmnat2, Nrp1, Olfml2b, Pappa, Pdgfrl, Pear1, Pemt, Pi15, Pik3r3, Pla2g3, Pla2g4c, Plat, Plaur, Pnldc1, Polb,
Ppp1r3b, Prdx2, Prokr1, Prr5, Prss35, Ptch1, Ptch2, Ptgs2, Pwwp3b, Pygb, Ramp1, Rap1gap2, Rasl11b, Rerg, Rftn1, Rfx8, Rhbdf2, Rhof, Rmnd5b, Sbk1, Scarb1, Scnn1b, Sema3b, Sh3bp4, Sh3gl3,
Shmt1, Shtn1, Siral2, Slc22a3, Slc26a3, Slc35f1, Slc39a14, Slc39a8, Slc5a3, Slc5a5, Slc7a15, Slco4a1, Slit3, Smox, Sms, Sms-ps, Smtnl2, Sned1, Snx24, Sox4, Srd5a1, St3gal4, St3gal5, St6galnac3, Stmn1,
Stxbp5l, Susd4, Sv2b, Syndig1l, Syngr3, Syt11, Syt13, Me1, Tenm4, Timp3, Tpm1, Trim63, Tspan5, Tspan6, Ucp2, Usp43, Vamp1, Vash2, Vax1, Vstm4, Wasf1, Wfdc18, Zfyve28, Zkscan16, Znrf2

Down-regulated or lower (250):
Lgals9, Chst13, Kctd21, Susd6, Fam131c, Esyt2, Ehbp1l1, Dap, Rab3il1, Nt5e, Pkp3, Gata6, Mvp, Ahnak2, Acvr2a, Rdh12, Adgrg6, Btg1, Lyn, Ric8a, Ephx2, Nabp1, Cd82, Zfp455, Klhl17,
Tmem184a, Cblc, Tpra1, Il20rb, Foxred2, Adamtsl5, Ttpa, Ccn2, P2ry1, Pink1, Rnf43, Gdf10, Gls, Gmppa, Boc, Akap7, Ephx1, Ust, Efnb2, Upb1, Steap2, Adamtsl4, Bcar1, Nxph3, Serpinb11,
Klhdc8b, Pcbd1, Ache, Trpt1, Ephb6, Slc47a1, Gaa, Ednra, Tyk2, Top1mt, Irx3, Fhdc1, Ggta1, Rin1, Col17a1, Tns2, Cdc25b, Skint2, Ccdc159, Retreg2, Eml2, B3gnt7, Pacsin3, Fst, Plekhh3,
Elovl1, Naprt, Arsa, Gsdmd, Abhd14b, Plpp3, Ldhd, Dapk2, Slc16a2, Plcd1, Sec14l4, G6B, P3h2, Pgghg, Paqr4, Aldoc, Colgalt2, Cdc42ep1, Shisa5, Col16a1, Wnt10a, App, Ajm1, Mavs, Tmbim1,
Nol3, Fbxo16, Tfcp2l1, Tk2, Fn3k, Ptprg, Tubb2a, Sgk1, Sema3e, Sh2d4a, Krt15, Lrrn3, Flot1, Nrn1, Ltbp4, Fbln1, Tnfrsf4, Rgs12, Csf1, Il17rb, Cds1, Ptn, Stard5, Hdac10, H2-Q10,
Fgf1, Scube2, Als2cl, Hectd3, Rabep2, Ccdc17, Serpinb8, Cyp1b1, Btbd6, Pik3r1, Nbl1, Gfra1, Camk1, Ddb2, Ip6k1, Aqp3, Aplp2, Flg, Cyp4b1, Ndor1, Elac1, Yipf2, Apc2, Serpinb9, Il31ra,
Cnst, Klhdc7b, Anxa8, Phka1, Ocel1, Nfkbie, Ccdc3, Rtkn, Gstm5, 9330151L19Rik, Tmem40, Arl4a, Slc7a6, Abcc6, Cnksr1, Sesn1, Kcnh1, Adh7, Stat5a, Tmem106a, Tns1, Zfp768, Tecpr1, Serpina3g, Serpina5,
Pias3, Smarca2, Ackr4, Tapt1, Sult5a1, Pkd1l1, Marveld1, Mst1r, Stambpl1, Pdzk1ip1, Adgrl2, Elmo3, Skint8, Rab39a, Uap1l1, P2rx4, Dennd2d, Golim4, Gramd2a, Dclre1a, Svil, Dnaja4, Rab3d, Rras, Serpina3i,
Ltbp2, Acbd4, Ankrd50, Trim2, S1pr5, Ltbr, Snx33, Csgalnact1, Dis3l, Apeh, Slc39a13, Plekhn1, Wfs1, Arhgap44, Phlda1, Serpina3h, Col8a2, Entpd2, Fut8, Coq10a, Serping1, Megf6, Dlk2, Cracr2b, Aldh3a1,
Map6, Ablim3, Colgalt1, Ago4, Tom1l2, Stim1, Acsbg1, Esyt3, Txnrd3, Scnn1a, Paqr6, Duoxa1, Chpf2, Dnase1l1, Lrrc61, Gm12978, Arid5a, Ncs1, Parp10, Htra1, Lpar3, Abcd4, Dkkl1, Tmem140, Habp4
